HD-specific Set Of Genes (Cluster 12) PMID28499347
Mus musculus, Enrichr library HDSigDB Mouse 2021

Study: PMID:28499347
Set type: gene signatures collected for Huntington's disease research
Resource: https://www.hdinhd.org/

Genes (17):
- Nhlh2 (nescient helix loop helix 2)
- Upk3a (uroplakin 3A)
- Pcsk2 (proprotein convertase subtilisin/kexin type 2)
- Ing4 (inhibitor of growth family, member 4)
- Rbm48 (RNA binding motif protein 48)
- Cdca3 (cell division cycle associated 3)
- Tesl2 (testin LIM domain protein like 2)
- Tspan15 (tetraspanin 15)
- Mmrn2 (multimerin 2)
- Kcnma1 (potassium large conductance calcium-activated channel, subfamily M, alpha member 1)
- Gsdme (gasdermin E)
- Shroom3 (shroom family member 3)
- Klhl28 (kelch-like 28)
- Tfec (transcription factor EC)
- Smo (smoothened, frizzled class receptor)
- Ing3 (inhibitor of growth family, member 3)
- Ltb (lymphotoxin B)
